Organism: Homo sapiens
Source: Enrichr library Drug Perturbations from GEO 2014
Set type: genes differentially expressed after treatment with a drug or compound
Resource: http://www.ncbi.nlm.nih.gov/geo/

Up-regulated or higher (87):
- ACTB (actin beta)
- ACTG1 (actin gamma 1)
- AKAP12 (A-kinase anchoring protein 12)
- ALCAM (activated leukocyte cell adhesion molecule)
- ANXA2 (annexin A2)
- AREG (amphiregulin)
- ASPH (aspartate beta-hydroxylase)
- AURKA (aurora kinase A)
- CA12 (carbonic anhydrase 12)
- CCNB2 (cyclin B2)
- CCT7 (chaperonin containing TCP1 subunit 7)
- CDC20 (cell division cycle 20)
- CDC25B (cell division cycle 25B)
- CDKN3 (cyclin dependent kinase inhibitor 3)
- CENPA (centromere protein A)
- CKS2 (CDC28 protein kinase regulatory subunit 2)
- CLIC1 (CLIC family member 1)
- DDX3X (DEAD-box helicase 3 X-linked)
- DHX15 (DEAH-box helicase 15)
- DKC1 (dyskerin pseudouridine synthase 1)
- EIF5A (eukaryotic translation initiation factor 5A)
- ENO1 (enolase 1)
- EREG (epiregulin)
- GAPDH (glyceraldehyde-3-phosphate dehydrogenase)
- GINS2 (GINS complex subunit 2)
- H2BC12 (H2B clustered histone 12)
- HDGF (heparin binding growth factor)
- HMGA2 (high mobility group AT-hook 2)
- HNRNPA2B1 (heterogeneous nuclear ribonucleoprotein A2/B1)
- HPGD (15-hydroxyprostaglandin dehydrogenase)
- HSP90AB1 (heat shock protein 90 alpha family class B member 1)
- HSP90B1 (heat shock protein 90 beta family member 1)
- HSPA8 (heat shock protein family A (Hsp70) member 8)
- IMPDH2 (inosine monophosphate dehydrogenase 2)
- IRAK1 (interleukin 1 receptor associated kinase 1)
- JAG1 (jagged canonical Notch ligand 1)
- JPT1 (Jupiter microtubule associated homolog 1)
- KDELR3 (KDEL endoplasmic reticulum protein retention receptor 3)
- KIF20A (kinesin family member 20A)
- KIF5B (kinesin family member 5B)
- KPNA2 (karyopherin subunit alpha 2)
- KRT7 (keratin 7)
- KRT81 (keratin 81)
- LDHA (lactate dehydrogenase A)
- LGALS1 (galectin 1)
- LOC653972
- MCM6 (minichromosome maintenance complex component 6)
- MID1 (midline 1)
- MYC (MYC proto-oncogene, bHLH transcription factor)
- NUSAP1 (nucleolar and spindle associated protein 1)
- ODC1 (ornithine decarboxylase 1)
- PCBP2 (poly(rC) binding protein 2)
- PFKP (phosphofructokinase, platelet)
- PFN1 (profilin 1)
- PODXL (podocalyxin like)
- PRC1 (protein regulator of cytokinesis 1)
- PRKCA (protein kinase C alpha)
- RACGAP1 (Rac GTPase activating protein 1)
- RPL18AP3 (ribosomal protein L18a pseudogene 3)
- RPS14 (ribosomal protein S14)
- RPS3 (ribosomal protein S3)
- SCD (stearoyl-CoA desaturase)
- SEPTIN9 (septin 9)
- SFPQ (splicing factor proline and glutamine rich)
- SLC7A11 (solute carrier family 7 member 11)
- SLC7A5 (solute carrier family 7 member 5)
- SMS (spermine synthase)
- SND1 (staphylococcal nuclease and tudor domain containing 1)
- SQSTM1 (sequestosome 1)
- SRSF2 (serine and arginine rich splicing factor 2)
- TGFBI (transforming growth factor beta induced)
- TNS3 (tensin 3)
- TOP1 (DNA topoisomerase I)
- TPM1 (tropomyosin 1)
- TPX2 (TPX2 microtubule nucleation factor)
- TRA2B (transformer 2 beta homolog)
- TRIM16 (tripartite motif containing 16)
- TRIM65 (tripartite motif containing 65)
- TUBB4B (tubulin beta 4B class IVb)
- UBE2C (ubiquitin conjugating enzyme E2 C)
- UBE2S (ubiquitin conjugating enzyme E2 S)
- UGDH (UDP-glucose 6-dehydrogenase)
- VCL (vinculin)
- XPO1 (exportin 1)
- YWHAZ (tyrosine 3-monooxygenase/tryptophan 5-monooxygenase activation protein zeta)
- ZNF146 (zinc finger protein 146)
- ZNF207 (zinc finger protein 207)

Down-regulated or lower (50):
DDB2, RPS12, RPL39, TIGAR, RPS8, TYMS, RPLP2, RPL10, MRPL33, RPL27, TPT1, YBX3, DKK1, H3P6, TAX1BP3, MDH2, TP53I3, S100A4, BTG2, CCNG1, RPS28, RPL30, FAU, RPL11, TXN,
CFL1, PPM1D, S100A6, RPS19, FDXR, RPS3A, RRM2, FAS, FTH1, NME2, NME1, TMED2, RPL35, EEF1B2, MT2A, TNFRSF10B, SFN, SRP14, ATP5MC3, RAB1A, AKR1B1, NRG1, ALDH3A1, PCNA, RPS10

Gene set: cisplatin homo sapiens gpl201 gse6410 chdir
Study: GSE6410
